Set: Ground Maintained Prolonged Gsk3 GSE70436 1
Species: Mus musculus
Database: Enrichr library RNAseq Automatic GEO Signatures Mouse
Study: GSE70436
Set type: genes differentially expressed between conditions of a GEO RNA-seq study

Up-regulated or higher (249):
Tbc1d22b Gm20784 Zfp771 Adnp Kdm6b Pih1d2 Nphs1 Gm43064 HIST1H2AP Gm26566 Gm4459 Pgam1-ps2 Gm10284 Gbp5 Zfp82 Ahdc1 Fbxo31 Mplkipl1 Mrps30 Orai1 Prr12 5330438D12Rik Rpl13 Fam171a2 Gm18716
Cldn15 Mocs3 GM15662 Gm10076 Nrtn Tysnd1 Gm6158 Ipo4 Nat14 Folr2 Rbm38 Gm2223 Cmklr2 1810049J17Rik Rpl18 Atp13a2 Rpl23a-ps3 Hspb1 Gm8783 Ndufb2 Llgl2 Abhd17a Rnf126 Bloc1s4 AW822252
Zfp622 Zfp787 Gm20474 Sf3b5 Sergef Gm29668 Dnaaf5 Zfp697 Lars2 Ier5l Gm12671 Ttbk2 Gpn2 Gm12896 Ears2 Gm10241 Ppp1r35 Ssbp4 Usf2 Znhit2 Tlnrd1 Gm8210 Rpl15-ps2 Pak4 Mtcl1
Tomm40 Gm29609 Med25 Ppp2r3d Myh9 Ccdc85c Nanp Zbtb12 Jmjd4 Cacna1a Cox5b Smim12 Atg4d Nfkbil1 Xxylt1 Mrpl2 Elfn1 Numa1 Gm10032 Gm7964 Rnaset2a Gm20458 Map2k2 Btbd2 Tcf3
Nisch Chst14 Capn10 Plekha7 Trnp1 Zfyve27 Ap2a1 Lrrc47 Mark4 Gm3724 Gm20472 Gm7887 GM17349 Rptor Actr5 Rab24 Sac3d1 Rpl10-ps3 Slc33a2 Gm4654 Vcf1 Gm9285 Pcdhga4 Tmem259 Tmprss11g
Ltbp4 Mrps24 Rab43 Xab2 Ifi204 Gm43110 RP23-179K7.3 Syvn1 Gm20517 Gm8174 Sap30 Gsg1l Sptbn4 Lrp10 Hpgds Mx1 Gemin4 Tigd5 Rps2 B3gnt2 1700003E16Rik Hnrnpa0 Rnf10 Ror2 Septin9
Gm26558 Gm7862 Gm10359 Gm6257 Lemd2 Gm15801 Wtip Taf10 A530064D06RIK Rdh9 Reg2 Scin E030037K01Rik Cit Plekhg2 Gm9887 Sap130 Hspa1a Gm5884 Fbxl19 Bag6 Pgp Gm10052 Prrc2a Imp3
Cox11 Sap30l Borcs6 Zfp691 Galnt2 Samd1 Gm5814 Psmd3 Gm4691 Pcdhb22 Rbmxl2 Gm20518 Ccdc85b Mrps34 Slc35e2 Gm13841 Pgls Khsrp Gm38356 Lrrc4 Grip2 Gm21378 Marchf9 Il3ra Rhbdl3
Gpr35 Jund Gcn1 Serinc4 Ptov1 Mri1 Ppp1r3e B430218F22Rik Fam98c Rhob Unc45a Gm12435 Zfp428 Crocc Tmem160 H3c1 Gtpbp3 Gm26596 Adamtsl1 Atp5f1d Erdr1x Gm8203 Map1lc3a Gm10146 Mblac1
Sympk Riox1 Gm10288 Dmrta2 Dapk3 Lrrc51 Sdhaf1 Ints1 Zfp142 Rcc2 Gm9800 Plec Scand1 Gm4617 GM17661 Glcci1 Pold1 Chchd10 Gm12715 Tarbp1 Dhx30 Epn1 Cfap251 Rpl36

Down-regulated or lower (250):
A330044P14RIK, Abraxas1, AC245272.1, Ak9, Akr1cl, Alms1-ps2, Amd2, Ap3s1, Apba2, Apold1, Arhgap31, Arl6ip6, Atxn1, Bet1, Brix1, Cacybp, Calm2, Cfap157, Cfap61, Chmp5, Chordc1, Cimip2a, Clca3a2, Col1a2, Cox7c-ps1,
Cphx1, Ctdsp2-ps, Ctrl, Cwc15, Cyp1b1, Dcn, Dcun1d1, Dhfr, Echdc1, Eif1a, Eif3e, Eif3m, Eif4ebp3, Eloc, Esco1, Esf1, Exosc9, Ffar1, Fgl2, Fmr1, Frg1, Fundc2, Galnt15, Gimap8, Gm10171,
Gm10335, Gm10479, Gm10566, Gm10705, GM11518, Gm11847, Gm12693, Gm12751, Gm12901, Gm13092, Gm13140, Gm13146, Gm13237, Gm13341, Gm13394, Gm14165, Gm14730, Gm14760, Gm15429, Gm15452, Gm15899, Gm16477, Gm17383, GM20388, Gm20691,
Gm20716, Gm2308, Gm2541, Gm26920, Gm27029, GM28048, Gm29216, Gm38317, Gm4332, Gm4742, Gm5303, Gm5388, Gm5507, Gm5525, Gm5620, Gm5822, Gm5879, Gm5921, Gm6030, Gm6123, Gm6311, Gm6433, Gm6451, Gm6548, Gm6741,
Gm6863, Gm7293, Gm7332, Gm7816, Gm7902, Gm8276, Gm8355, Gm8420, Gm8520, Gm8956, Gm9762, Gm9797, Gm9892, Gpbp1, Gpm6b, Grm2, H2-T23, H2-T7, Hat1, Haus3, Hdac9, Hmgb1, Hmgn5, Hnrnpa1l2-ps2, Hnrnpc,
Hnrnpk, Hsf5, Hsp90b1, Hspa1l, Hypk, Igip, Il16, Krt222, Lsm7, Lztfl1, Matr3, Mbip, Med4, Mettl23, Mgp, Mgst1, Morf4l1, Mrpl22, Mrpl47, mt-Atp8, Nap1l1, Ndufa12-ps, Nemf, Nmd3, Nop58,
Npcd, Nptx1, Orc4, Orc6, P2ry1, Pdcd5-ps, Pdia3, Pdzd9, Pigc, Pin4, Pkib, Pnrc2, Polr2k, Popdc1, Pphln1, Ppia, Ppig, Ppil3, Ppil4, Ppp1ccb, Prox2, Prpf40a, Psma1, Psmc6, Ptges3-ps,
Rab37, Rap1a, Rbis, Rbm25, Rimbp2, Rnaset2b, Rnf138, RP23-74O12.6, RP24-229E19.1, RP24-77E13.10, Rpgrip1, Rpl10a-ps1, Rpl14-ps1, Rpl15-ps3, Rpl17-ps5, Rpl29, Rpl3-ps2, Rpl36a-ps2, Rpl5, Rpl5-ps2, Rpl9-ps7, Rps13, Rps18-ps1, Rps2-ps10, Rps2-ps5,
Rps24, Rps6-ps4, Rpsa-ps4, Rsrc2, Sap18, Scoc, Wbp4, Sla2, Smc2, Smndc1, Snapc5, Snrnp27, Snrpd1, Socs4, Spaar, Sparcl1, Spib, Srsf10, Ssb, Ssbp1, Ssr3, Sumo2, Syncrip, Tbpl1, Tbxas1,
Thoc2, Tigd3, Timp3, Tmed2b, Tmem139, Tmsb15b1, Tnnc1, Tpt1-ps3, Ubb-ps, Ube2b, Ube2d3, Uchl4, Ulk4, Usp14, Vdac3, Vmn2r55, Yme1l1, Yy2, Zc3h15, Zfp748, Zfp979, Zfp999, Zmat1, Zmat2, Zmpste24
